Organism: Homo sapiens
Source: Enrichr library LINCS L1000 Chem Pert
Set type: genes differentially expressed after treatment with a drug or compound
Resource: https://clue.io/

Up-regulated or higher (154):
AKR7A2, ATP5MJ, AMDHD2, GALR2, NPM3, MPIG6B, PPIG, CHRNA2, TEDC2, FAM234B, FSHB, CHRDL1, GNB5, HLA-F-AS1, ANXA7, TAF1A, CLCN7, COL18A1, GSTM1, FNDC3B, BAX, PTPRC, ELP4, RAB3GAP2, H2AX,
APOOL, ALAD, VCAM1, PROS1, RANBP3, HTR5A, ANGPTL2, DPT, EXOG, EDEM3, PPP6R1, BABAM2, CRISP1, C1QA, CDS2, ARHGAP28, PLPBP, PKP3, NSG2, BIN3, NPAS1, BATF, DNASE1L3, CYP2E1, GOLGA1,
CFH, ATXN2L, MKNK1, RAD50, DST, CCHCR1, GTF2E2, SEPTIN6, EPB41L1, ANKMY1, DSTNP2, BRCA2, ALAS1, BECN1, CXCL5, BCL7C, ATP6V0A2, GADD45A, FOSL2, HIGD2A, ARIH1, GRK6, ARID1A, EDA, CAMK2B,
TRIM2, GHR, ARHGEF18, PRDX6, DPM2, EI24, CRH, CCND2, MYNN, CCNA1, APMAP, PGM1, HMGXB4, AKR1C2, COPS8, PTPN12, STUM, ADRA1A, DNMT3L, BHMT2, BTF3P11, MCOLN1, ARF3, FRS2, CYP27A1,
BMP15, ORC1, ITGA2, STK10, BCL7B, NOTCH1, TRAPPC11, HIGD1B, MRPL24, LOX, SDHAF3, ELK1, ZNF586, ACAT2, PNP, ALDH1B1, MRPS12, TAF7L, ASIP, ACOX1, FAM168A, HES1, CTNNA1, NAXD, CA12,
APLNR, ALDH3A2, IL16, SPDEF, SRCAP, ITGB4, ANGEL2, IGHM, ADIPOR1, CLASP2, GRK5, ETV2, EMG1, CCNA2, VWA7, PPP1R3D, COPS7B, FBXO24, PACSIN3, ASPH, AP1S1, APBA1, COL1A1, EPS8L1, APOE,
PDE3B, HMOX2, NPM1, APBB2

Down-regulated or lower (248):
ZRSR2, FGF18, ARHGDIB, ARHGAP25, CHRNA6, GMIP, PUF60, DLX4, GNAS, CYTH1, CASP10, CDH18, EPHB1, DNAJC4, RPL18, CD84, POLD4, CTRL, AURKA, EIF2AK1, RFX5, AKTIP, DCK, ANKRD27, APPBP2,
FTSJ1, C7, CD44, HOXC4, AMD1, UTP25, MNAT1, FOXF1, CD207, OGT, ANKRD12, FUBP1, GABRA5, FCAR, CHRNA4, ACTB, TIMM9, GLRX, IKBKE, H2AZ2, ENOPH1, B3GALT1, BCL2L10, GPATCH3, ARHGEF10,
DAXX, ASMT, REEP4, ARL6IP4, IARS2, KNG1, SH3BP5, DBN1, ATP5MJ, ZZEF1, ASGR1, ANKRD36BP2, CYLD, GPR137, COL4A6, TAFAZZIN, ASB1, TIMM17B, GMPR2, ACTR5, GORASP2, FPGT, PTPRC, C2CD2, GPR161,
CAMK2G, ADAMTS9, IFNA14, DENR, H2AC6, LINC00574, BOP1, FOXI1, DDOST, ELMO1, CDC42EP3, PRR15L, H2AC8, CA1, ADGRE3, CASK, CDKL5, GPLD1, HROB, DUSP4, EFCAB14, COA1, CYB561D2, STAT5B, ATP6V1D,
LINC01565, GABRA4, ZSCAN12, ANXA5, TCERG1, EHMT1, APP, CDV3, ALOX12, ITGB5, CLN3, CD47, TRAPPC6A, CISD1, APAF1, DCAKD, EPRS1, TRAM2, FAM13A, GUCY1A2, ADCY2, ZNHIT1, TMEM267, GABRG2, FOLH1,
CCL5, UBE2L6, HNRNPC, ANKHD1, PSMB1, ANKRD2, ARL1, ATP2A3, BIN1, ADCY1, DNAJC6, ARL3, BTN3A1, RPN1, CDC16, FGFR2, DSCC1, H2BC5, DNAJA2, CLCNKB, PIP4K2B, AMH, DPP6, METRN, ALMS1,
FBXO11, PCLAF, ATP8B4, HUWE1, IFNA2, GPX7, COL5A1, HR44, CNOT4, HLF, DEGS1, ASNS, CASKIN2, GUCA2B, ETF1, FERMT2, ATP5PD, VPS72, LSR, NENF, SMAD3, FRAT2, GPR25, COL10A1, CROCC,
ASIC2, FRAT1, EPHA4, TUBB6, HOMER3, CES3, COL11A1, FXYD3, ZSCAN16, SMNDC1, CYP1A1, EPB41L1, IL1B, ATP6V0A4, ANK1, GNAO1, GTF2A1, WIPF2, DNAI2, ZC2HC1C, FUT2, ALX3, BMP4, TFDP1, ZYX,
GABRR2, GK, TOP2A, DMAC2L, CCNH, DDX43, ADD3, BCR, NIPSNAP1, ZNF395, ERAP1, ZNF93, SPTAN1, CLCA1, SOX11, WASF3, OXCT1, XBP1, CUL9, MVB12B, CCDC81, ARSB, CHD7, CIRBP, BCKDK,
GATA3, ARMC8, PKLR, AASDHPPT, EIF4G1, ADAM5, DDX3X, ACTR2, NPEPL1, GFI1B, AKR1C1, EED, ARHGAP26, CAPN1, GHITM, COL16A1, CNOT7, ENAH, CBX3, CLDN9, ARHGEF40, BCL6, EPO

Set: CPC006 HCC515 24H-vorinostat-11.1
